# EPHA4 drugactivation human GSE26523 sample 1991

Organism: Homo sapiens
Source: Enrichr library Gene Perturbations from GEO
Set type: genes differentially expressed after knockdown, knockout, mutation or overexpression of the named gene
Resource: http://www.ncbi.nlm.nih.gov/geo/

Up-regulated or higher (253):
A2M, ABCA12, ABLIM1, ACADSB, ACKR3, ADGRL2, ADM, AHNAK2, AKR1C3, AKTIP, ALDOAP2, ALOX12, ALOX12B, ANKS1B, APOL6, ARID5B, ARL4A, ASTE1, ASTN1, ATF3, ATP1B1, ATP6V0E1, AVPI1, BAG1, BAHCC1,
BAMBI, BBS10, BCL11B, BDNF, BEX1, BMP2, C1R, C1S, C2, C6orf62, C8orf44, CA2, CACNA2D2, CACNG1, CARMIL1, CBX4, CCDC15, CCL21, CDC42SE1, CDH16, CDKN2A-AS1, CEBPA, CELSR2, CENPU, CEP76,
CES1, CHAC1, CHCHD7, CIRBP, CKAP2, CLCA4, CMKLR2, CRYBB3, CSRP2, CTSH, CXCL14, CXCL8, CYP19A1, CYP1A1, CYP1B1, CYP4B1, DDIT3, DDX60, DET1, DLGAP5, DLX2, DNAJA4, DNAJC6, DRC9, DSC1,
EAF2, EBP, EDN1, EGOT, EGR1, ELOA-AS1, EMILIN1, ENTPD5, EPHA4, ETS2, EVPL, EXO1, F10, FABP5, FAM13B, FAM86B1, FAT2, FBLN2, FILIP1L, FIRRM, FLJ14100, FNBP1L, FOXD4, GBP1, GIPR,
GNAT3, GNG4, GPR19, GPRASP3, GSE1, GUCA2A, H2AC7, HELLS, HELZ, HERC2, HILPDA, HOXB5, HOXC13, HOXD10, HROB, ID2, ID3, IDI2-AS1, IER3IP1, IFIT1, IFIT3, IFT22, IGFBP3, IK, IL10,
IL36A, IL36RN, IL7R, JAM2, KBTBD11, KLF4, KLK11, KLK5, KLK7, KLK8, KMO, KRT1, KRT10, KRT13, KRT24, KRT34, KRT4, LAMA5, LAMP3, LOC100507328, LOC100508591, MAFB, MATN2, MCM9, MED1,
MITF, MRPL52, MSRB1, MTPAP, MX1, MYBPC3, MYLIP, NAT1, NAV2, NCAPH, NDC80, NEIL3, NFKBIA, NINL, NMU, NR0B2, NUCKS1, OIP5, OLFML3, OPRD1, OR51E2, OSR2, OXTR, PCDHB6, PDZK1IP1,
PEX3, PHYHIP, PIK3C2B, PLA2G4A, PLAAT3, PLAC8, PLBD1, PPP1R3C, PRIM1, PSG2, PTPN7, RAB11FIP1, RASA4B, RASSF9, RGN, RGS2, RHCG, RIPK4, RPAIN, RPL27A, RPL38, RPS11, RRM2, S100A13, SASH1,
SCGB1A1, SCN8A, SCNN1B, SELENOP, SERPINB4, SET, SGK1, SHCBP1, SHPK, SLC15A2, SLC25A13, SLC7A10, SLPI, SMPDL3A, SNRPE, SPRR3, SPTBN2, ST6GALNAC5, STAG3L1, STARD13, STC2, STON1, SULT2B1, SUV39H2, SYBU,
SYNC, SYP, TBX5, TENT5A, TEX14, TGM1, TLR1, TMEM45A, TNFSF12, TNNT2, TOM1, TSPYL5, TTPAL, TUBA4A, TUBB6, UNGP2, UPF2, UPK1B, UPK3B, VAV3, VGLL1, VILL, VSIG10, WWC1, ZAP70,
ZNF185, ZNF544, ZNF750

Down-regulated or lower (347):
NPVF, TGFBR1, ZDHHC11, TRMT2B, TIE1, UBE2W, DHX9, TREM2, GLUD2, RAC2, DCAF17, PIP5K1A, PDP1, DYRK3, MT1X, FKBP1B, KANSL3, STXBP1, G0S2, WWTR1, ZBED4, MMP10, LY96, FBXW11, HCRT,
SMURF2, STRN, XDH, ANKRD10, EMP3, TSPAN1, GLS, PLAU, B3GNT2, OGT, RFX1, ANGPTL4, CALML4, POLI, THSD4, FOS, HMGB3P1, TAF13, MRAS, STX16, ARFIP1, TFPI2, HMGA2, RHBDL1, HRH2,
NSUN7, CCL20, SPRY2, POLM, PRB3, CCNG2, ADTRP, SPRR2B, BRAF, TANC2, GLUL, ZNF711, MICAL2, IER3, SCG5, RSRP1, TMEM8B, SCNN1D, NEUROG2, DUSP1, SH3TC2, GOLGA8B, SPRY1, YOD1, WNT5A,
G3BP2, SLC43A3, EIF2S3, MYC, RFX7, LOC100133583, SPRR2C, ITGA2, AIDA, RAB6A, GPRC5C, MMP1, SSR3, RIT2, ARHGAP12, MTMR11, BCAT1, PCDHA1, SLC23A2, CRIP1, HS3ST2, RSBN1, CDK17, ZFTA, PAN2,
HOXA5, PTHLH, ZNF451, SCML1, PLAT, PPP4R3A, ANO1, IL2RB, PRRG1, PCDHGA3, MMP3, NTM, DOCK4, PANK4, EYA4, FHL1, GNE, PAK1, ARHGAP25, TM9SF4, CCNK, HIPK3, JAG1, ITGB6, CYP27B1,
BTN3A3, DUSP4, F2RL1, BFSP1, PLPP2, FGFR3, TGIF2, SCYL2, MMP14, MMP2, SP1, BMPR2, HPCAL1, ENC1, PCOLCE2, RAB8B, CTSB, NEAT1, SCRT1, APOC2, LRP5, TPST1, VAMP5, ALDH1B1, AHCYL2,
ZNF273, CAPN11, NRCAM, ZFR, DZIP1, CDK5R1, RTEL1, GABPA, GOLGA8H, GTF2I, NAPG, PTPRE, TGM2, UCP1, WNT7A, SAA2, MORF4, FRS2, NAB1, MED17, AMY2B, DUSP6, ZNF480, KCTD14, MAN1A1,
GRK5, NELL1, FCHSD2, TMEFF1, TGFBR2, SLC22A4, TIMP1, IRF2, CA10, AKAP12, HCLS1, CHST15, MYBL1, DCBLD2, ITGB2, SUPT3H, NLK, SLC8A2, SH2B3, VEGFA, SOD2, DENND2B, RCC1, FBXO38, ICAM4,
LRP12, SMURF1, PXN, NEK3, EPHA2, NET1, NOCT, TNFRSF10B, EPCAM, ETS1, RAB11FIP2, STAT2, DOK3, HIRA, PDCD1LG2, FAP, CX3CL1, AGPAT3, PIK3CA, ZNF767P, MLNR, INPP4B, FNBP4, AP1S1, COL8A1,
ANXA6, MT1F, CCDC88C, SACS, DCHS2, UBFD1, ZNF589, SPRING1, SMG1, PMP22, FAAP24, CCL27, ZNF107, EXOC5, GNA13, ITIH2, MAT2A, GSTM4, TAF1A, NFE2L3, RNF125, PNISR, SLC2A14, CLK4, SSTR1,
DCUN1D4, GTF2H2B, THRAP3, MTNAP1, SS18L1, ARK2N, GOLGA8A, ERO1A, PSORS1C1, CLIP2, TRABD, MXD1, CCNL2, IL1B, MATCAP2, EML4, MAP2K6, CARF, APOBEC3F, IL11RA, RGCC, LAMB3, RRN3P2, NPL, PPP1R3D,
GLUD1, SCD, CREBZF, ZNF780A, OSMR, TTC33, C1QTNF1, MFSD6, PLA2G7, LAMA3, KHDRBS3, CCP110, TMEM204, VIM, NFYA, NDST4, NACA2, CCDC68, CRIP2, PYGB, SLC9D1, AP1AR, CHM, ZBTB44, ZKSCAN8,
PAMR1, TRIM23, TRIB2, STX1A, AGR2, YAP1, WSB1, LUC7L3, PRKAA1, MYO1D, CAPRIN2, VEGFC, KCNK15, ACSL4, HSD17B11, CETN3, ADRB1, NT5E, FGGY, GPD2, TMEM120B, ASAP1, POSTN, RPS6KA6, SGCB,
TMOD3, TNNI2, ADORA2B, THBS1, SERPINE2, ZFP36L2, ZFY, ADA2, RASA2, ETV5, SERPINH1, SOWAHC, B4GALT6, MET, LMAN1, DUSP7, THBS2, CBFB, PLAUR, MT1H, S100A3, PLEKHO1

Study: GSE26523
